Organism: Homo sapiens
Source: Harmonizome dataset CMAP Signatures of Differentially Expressed Genes for Small Molecules
Set type: small molecule perturbation
Association: gene-small molecule associations by differential expression of gene following small molecule perturbation
Measurement: gene expression by microarray

Increased expression (98):
- HFE (homeostatic iron regulator)
- JAM3 (junctional adhesion molecule 3)
- KRT19P2 (keratin 19 pseudogene 2)
- GRPR (gastrin releasing peptide receptor)
- WHRN (whirlin)
- PACS1 (phosphofurin acidic cluster sorting protein 1)
- PTGIS (prostaglandin I2 synthase)
- ZNF37BP (zinc finger protein 37B, pseudogene)
- NOD2 (nucleotide binding oligomerization domain containing 2)
- POPDC3 (popeye domain cAMP effector 3)
- ABCC2 (ATP binding cassette subfamily C member 2)
- NTRK2 (neurotrophic receptor tyrosine kinase 2)
- CYP2A6 (cytochrome P450 family 2 subfamily A member 6)
- SRPK2 (SRSF protein kinase 2)
- ZCCHC24 (zinc finger CCHC-type containing 24)
- RER1 (retention in endoplasmic reticulum sorting receptor 1)
- HLCS (holocarboxylase synthetase)
- PGLYRP4 (peptidoglycan recognition protein 4)
- SLC2A1 (solute carrier family 2 member 1)
- ZNF862 (zinc finger protein 862)
- ROM1 (retinal outer segment membrane protein 1)
- RAB3A (RAB3A, member RAS oncogene family)
- SRCAP (Snf2 related CREBBP activator protein)
- RNF19B (ring finger protein 19B)
- CGA (glycoprotein hormones, alpha polypeptide)
- CYP3A4 (cytochrome P450 family 3 subfamily A member 4)
- CTSF (cathepsin F)
- USP36 (ubiquitin specific peptidase 36)
- FRMD1 (FERM domain containing 1)
- UPF3A (UPF3A regulator of nonsense mediated mRNA decay)
- HNF1B (HNF1 homeobox B)
- MMP25 (matrix metallopeptidase 25)
- LAMP1 (lysosome associated membrane protein 1)
- ALLC (allantoicase)
- ARVCF (ARVCF delta catenin family member)
- COL4A3 (collagen type IV alpha 3 chain)
- RBFA (ribosome binding factor A)
- MET (MET proto-oncogene, receptor tyrosine kinase)
- MDM2 (MDM2 proto-oncogene)
- CEP295 (centrosomal protein 295)
- MIA (MIA SH3 domain containing)
- VASH1 (vasohibin 1)
- PKNOX2 (PBX/knotted 1 homeobox 2)
- KLHDC8A (kelch domain containing 8A)
- SFRP4 (secreted frizzled related protein 4)
- SORBS1 (sorbin and SH3 domain containing 1)
- RUNX1 (RUNX family transcription factor 1)
- IGF1R (insulin like growth factor 1 receptor)
- GAD2 (glutamate decarboxylase 2)
- HOMER3 (homer scaffold protein 3)
- DVL2 (dishevelled segment polarity protein 2)
- IGLL3P (immunoglobulin lambda like polypeptide 3, pseudogene)
- SVEP1 (sushi, von Willebrand factor type A, EGF and pentraxin domain containing 1)
- H6PD (hexose-6-phosphate dehydrogenase/glucose 1-dehydrogenase)
- CPQ (carboxypeptidase Q)
- ERP44 (endoplasmic reticulum protein 44)
- GABRR2 (gamma-aminobutyric acid type A receptor subunit rho2)
- ARHGEF4 (Rho guanine nucleotide exchange factor 4)
- CTSZ (cathepsin Z)
- EMID1 (EMI domain containing 1)
- TRIB2 (tribbles pseudokinase 2)
- RYR2 (ryanodine receptor 2)
- COL19A1 (collagen type XIX alpha 1 chain)
- ARTN (artemin)
- UTS2 (urotensin 2)
- SCAPER (S-phase cyclin A associated protein in the ER)
- B3GALT4 (beta-1,3-galactosyltransferase 4)
- TNFRSF11A (TNF receptor superfamily member 11a)
- TNK2 (tyrosine kinase non receptor 2)
- F13A1 (coagulation factor XIII A chain)
- MAP1A (microtubule associated protein 1A)
- GMPR (guanosine monophosphate reductase)
- FEZ2 (fasciculation and elongation protein zeta 2)
- OGA (O-GlcNAcase)
- KCNC2 (potassium voltage-gated channel subfamily C member 2)
- CRMP1 (collapsin response mediator protein 1)
- LOXL3 (lysyl oxidase like 3)
- PARP11 (poly(ADP-ribose) polymerase family member 11)
- OTUB2 (OTU deubiquitinase, ubiquitin aldehyde binding 2)
- PHLDB1 (pleckstrin homology like domain family B member 1)
- ONECUT2 (one cut homeobox 2)
- ALS2CL (ALS2 C-terminal like)
- SOAT2 (sterol O-acyltransferase 2)
- FCGR2C (Fc gamma receptor IIc (gene/pseudogene))
- ARHGAP1 (Rho GTPase activating protein 1)
- BAIAP3 (BAI1 associated protein 3)
- PTPN12 (protein tyrosine phosphatase non-receptor type 12)
- LTBP2 (latent transforming growth factor beta binding protein 2)
- RRBP1 (ribosome binding protein 1)
- PPP5C (protein phosphatase 5 catalytic subunit)
- CDKN1C (cyclin dependent kinase inhibitor 1C)
- ZNF76 (zinc finger protein 76)
- JADE2 (jade family PHD finger 2)
- DNAJA4 (DnaJ heat shock protein family (Hsp40) member A4)
- SPRR1B (small proline rich protein 1B)
- PLD1 (phospholipase D1)
- NDRG2 (NDRG family member 2)
- APOBEC3C (apolipoprotein B mRNA editing enzyme catalytic subunit 3C)

Decreased expression (99):
PTK6, LOC100287590, GUSBP3, CRY2, CEP85, TMEM209, SLC35C1, CENPO, NDE1, MAFG, ARMC7, CBR1, CAMK1, FAM86C1P, RPL13P5, NIPAL2, RHPN1-AS1, MITF, SMPD2, TUBA3C, LRRC61, C1orf115, MANBA, SUZ12P1, PLCXD1,
OLFML3, MED15, DOCK1, SIX1, GRB7, BAP1, SPIDR, NOL10, SPR, CAD, VWA1, DEAF1, ZNF10, PLCG1, FLCN, LYPD1, LAMB1, PEX11A, SLC26A2, NME6, RPS6KA4, PTPRE, UBXN8, HIRA, ZNF710,
RPIA, USP27X, ARSB, ULBP2, INPP5J, BCL11B, MARF1, GARRE1, PCBP4, EDC4, GMIP, NEAT1, TESK2, GK3, STAG3L1, PLCB3, CUEDC1, TWSG1, PCYT2, TMOD1, CHST7, ISG20, MBTD1, GLB1L2, ZNF408,
PLEKHA6, ZBTB6, ELOVL4, AP3M2, ADGRE5, MPP3, NPFFR1, TMA16, H1-3, SERPINF1, NUBPL, TMEM62, PC, MYL12A, HTR1E, RPL23AP32, LY6E, FAM50B, CHST12, ZNF329, PLA2G15, EHHADH, ITPRID2, QTRT1

Gene set: protoveratrine A-2800
